# SAMD1

Organism: Homo sapiens
Source: Harmonizome dataset CM4AI KOLF21J CRISPRi Gene Perturbation Atlas
Set type: gene perturbation
Association: gene-gene perturbation associations by differential expression of gene A following perturbation of gene B
Measurement: gene expression by RNA-seq

sterile alpha motif domain containing 1.  (NCBI Entrez Gene Database, 90378)

Increased expression (236):
CFAP45, ACY3, THEMIS, CLEC17A, HES2, PNLDC1, DNAH2, CNDP1, SAA1, S100G, TSHZ1, TRPC5OS, GPR101, LBX2, KRT77, ATOH8, TAS2R10, GRIN2C, C1QL3, CDKN2A, KRTAP13-4, ZC2HC1B, HTR5A, TAS2R41, TAS2R42,
HOXD13, CHIA, PPP1R3A, ZPLD1, TGM1, FGFBP1, GPR179, OXER1, CD3D, CD33, PITX3, WNK4, DBH, NRG3, ZNF648, IL17D, SPNS3, NUDT18, TUBA3D, MS4A4E, SCG2, RXFP2, CTRC, SDR9C7, CD200R1L,
PRICKLE4, NCMAP, C1orf162, SLC5A1, SLC6A7, MTNR1B, NXPE4, P2RY6, CCR6, CD6, LOC124901449, NYAP2, FGF21, AKR1C2, CD163, CA6, OTUD6A, PTGFR, TRPV6, BSX, DEFB124, C1orf146, LCN12, CIITA, PAX3,
PDE1B, PDIA2, GZMM, TMEM244, TNNI2, TM4SF5, HES5, TBX18, CYP4A11, LCN15, CFP, CYP26B1, CHI3L2, HELT, SORCS1, MUC13, C2CD4A, C2CD4B, MAJIN, TREH, HKDC1, NPFFR1, F2RL3, ADAM7, WFDC6,
KLHL41, MAP3K19, CPSF4L, CSNK2A3, SMIM31, ZNF596, LRRC24, SLC36A2, EOMES, SCPPPQ1, SIPA1L2, H3C13, GCGR, MOS, C20orf204, OR14J1, PRSS33, TP63, SMIM43, ARL13A, UTS2R, CHRNA1, CFAP47, CFAP206, TMEM156,
ACSM4, MAS1, PROX2, SMYD1, PLA2G4D, TMIGD1, FBXO39, MCHR2, GATA6, STMND1, SLC51B, TRPM5, CETP, GPR83, FGF10, ZNF534, CHRM4, NUTM2F, H3-5, ERICH4, RTL5, CST1, IGFBP7, CSF2RB, NXNL1,
PCARE, CCDC198, CFAP157, TCIM, HCRT, INHBA, TMEM213, ZSCAN12, OXNAD1, PLEKHA7, RASA2, GFM1, VKORC1L1, DENND5B, ZNF287, SUSD4, PCIF1, INMT, WDR33, ALG11, RABGAP1L, IGSF9B, PEA15, BICC1, ABCB5,
HERC3, DTNA, LSAMP, PDZRN3, BBS5, EBF3, LEF1, NLRP10, ARHGEF38, HSD11B1, OPRK1, KCNJ13, STK17B, CSNK1G2, DDIAS, H3-7, NPPA, ADPRH, FOSB, PTPRJ, L3MBTL3, POC5, ERCC4, USP45, MPDZ,
PKP4, IDI2, ARMH4, HCN4, ASAP2, PMVK, LIN7C, KCNS3, HDAC1, ZNF347, TP53RK, RIMKLA, PTPRT, STYXL1, RUNX1T1, CADM2, SCN7A, EP400, JMJD7, CHN1, ERBB4, AMN1, HS6ST3, FGD1, KDELR3,
SLC24A3, CORO7, DDX55, NOS1, FBN2, PCSK6, ADARB1, LRRC8D, KCNMA1, ABCG2, SEPTIN2

Decreased expression (128):
NPIPA7, SLC6A2, SLC22A16, FPR3, LTBP2, AMBP, NPIPB9, FAM163A, ADGRG1, LAIR1, SMN1, IGFL3, ADIRF, CBY3, OIT3, SERTM1, ZNF324B, PTGER4, TRPV2, HCRTR2, LGALS2, DDX4, ABCB11, RGCC, SIM1,
EPOP, RPL7A, SEL1L2, MASP2, KLK11, CER1, CASQ1, TMEM139, TNFRSF21, SCNN1B, HSD17B1, TMEM88, COXFA4L3, LY6L, FBXO21, ADAMTS4, TRIM58, KCNE3, MED17, DNTTIP1, TMEM154, CALD1, HSPB1, WDR5B, VPS37D,
SAMD1, TWF2, CSNK2A1, CDC37L1, RAN, CRYBB1, APOC1, MYADM, FUNDC1, MON1B, FZD7, RPL21, VSIG10L, SLC7A5, SLC9D1, ZNF736, VWC2L, ACSL6, SERPINB4, SLC12A1, TRIM73, HYPK, CPZ, RPS6KA4, YWHAG,
BAHD1, RPS5, LRRIQ1, ZFAND4, SLC35B1, C19orf47, HLA-DOA, MAT2A, CNGA1, CEP170B, CCDC159, UBE2T, SLC27A5, COMMD3, CLIP2, EFNB1, DENND4A, GK5, CHCHD10, WASHC1, PBK, KLHDC10, LRRC1, KCNAB3, EIF4E,
CLC, RGS20, S100A11, QKI, IKZF4, NBEAL1, POU5F1, NDUFC2, TMEM80, CPNE8, BRD1, ZNF875, TINF2, XYLT1, SP140L, NXT1, ENO1, CCT5, RABAC1, RPL9, PSMD3, EEF2KMT, ATXN7L3B, SPTBN2, TMEM9,
RRAS2, ZFAND2B, RPS27L
